Organism: Homo sapiens
Source: Enrichr library Drug Perturbations from GEO 2014 (part 2 of 2)
Set type: genes differentially expressed after treatment with a drug or compound
Resource: http://www.ncbi.nlm.nih.gov/geo/

Up-regulated or higher, continued:
MATK, MAX, MBD2, MBNL1, MBNL2, MBOAT7, MBTPS1, MC2R, MC5R, MCAM, MCAT, MCCC2, MCF2, MCFD2, MCL1, MCM10, MCM7, MCMBP, MCRS1, MCTS1, MCUB, MCUR1, MDC1, MDH1, MDH2,
MDN1, ME1, ME2, MECOM, MECR, MED1, MED13L, MED15, MED17, MED22, MED27, MEF2C, MEGF9, MELK, MEN1, MERTK, METAP2, METRN, METTL1, METTL13, METTL17, METTL2B, METTL5, MEX3C, MFAP3,
MFGE8, MFNG, MFSD12, MGA, MGAT2, MGAT5, MGC12488, MGRN1, MGST2, MIA2, MICA, MICALL1, MICB, MID1, MIF, MILR1, MINDY3, MINPP1, MIPEP, MIR124-1HG, MIR1244-2, MIR21, MIS18A, MKI67, MKKS,
MKLN1, MKRN1, MKRN2, MLEC, MLF2, MLH1, MLH3, MLLT11, MLLT3, MLXIP, MMACHC, MMD, MME, MMP11, MMP13, MMP16, MMP20, MMP27, MNS1, MNX1, MOAP1, MOB1A, MOB4, MOCS1, MOGS,
MON1B, MORC2, MORC3, MORF4L2, MPC1, MPHOSPH10, MPHOSPH6, MPP2, MPP3, MPPED1, MPRIP, MPZ, MPZL1, MRE11, MRGBP, MRM2, MRM3, MROH7, MROH9, MRPL11, MRPL12, MRPL13, MRPL15, MRPL16, MRPL17,
MRPL18, MRPL19, MRPL2, MRPL20, MRPL23, MRPL24, MRPL28, MRPL3, MRPL34, MRPL39, MRPL4, MRPL42, MRPL46, MRPL49, MRPL52, MRPL57, MRPL58, MRPL9, MRPS12, MRPS16, MRPS18A, MRPS18B, MRPS2, MRPS22, MRPS27,
MRPS28, MRPS30, MRPS31, MRPS34, MRPS35, MRPS7, MRTO4, MS4A4A, MS4A5, MSL1, MSMO1, MSN, MSR1, MSRB1, MSTO2P, MTCH2, MTDH, MTF2, MTHFD1, MTHFD2, MTIF2, MTM1, MTMR14, MTMR2, MTNR1A,
MTO1, MTOR, MTPAP, MTREX, MTRR, MTSS1, MTX1, MTX2, MUC1, MUC16, MUC5AC, MUM1, MUSK, MUSTN1, MVK, MXRA5, MYB, MYBBP1A, MYBPC3, MYC, MYCBP, MYCBP2, MYCL, MYDGF, MYF6,
MYH3, MYH4, MYL12A, MYL12B, MYL2, MYO19, MYO1B, MYO1E, MYO5C, MYO7A, MYRF, MZF1, N4BP1, N4BP2L2, N4BP3, N54942, NAA10, NAA11, NAA15, NAA16, NAA35, NAA50, NAAA, NAB1, NAB2,
NACC2, NAE1, NAGA, NAGLU, NAMPT, NAP1L1, NAPG, NARS1, NARS2, NAT10, NAT9, NBN, NBPF10, NCAM1, NCAN, NCAPD2, NCAPD3, NCAPG, NCAPG2, NCAPH, NCBP1, NCBP2, NCDN, NCK1, NCKAP1,
NCLN, NCOA3, NDC1, NDC80, NDFIP1, NDP, NDUFA10, NDUFA13, NDUFA7, NDUFA8, NDUFA9, NDUFAB1, NDUFAF1, NDUFAF4, NDUFB2, NDUFB3, NDUFB6, NDUFC2, NDUFS1, NDUFS6, NDUFS8, NDUFV1, NECAP1, NECAP2, NECTIN2,
NEFH, NEFL, NEIL3, NEK2, NEK3, NEK4, NELFB, NEMP1, NET1, NETO2, NF1, NFATC1, NFATC2IP, NFATC3, NFE2L2, NFIB, NFIL3, NFKB2, NFKBIA, NFKBIB, NFKBIE, NFX1, NFYA, NFYB, NGDN,
NGLY1, NGRN, NHERF1, NHP2, NIBAN1, NIF3L1, NINJ1, NIP7, NIPA2, NIPBL, NKRF, NLE1, NLRP3, NMD3, NME1, NME1-NME2, NME7, NMT1, NMT2, NMU, NNMT, NOAZFP, NOC2L, NOC3L, NOC4L,
NOL11, NOL6, NOL7, NOL8, NOL9, NOLC1, NOMO3, NOP10, NOP14, NOP16, NOP2, NOP56, NOS1, NOS3, NOSIP, NOTCH1, NOTCH2NLA, NPC1, NPFF, NPFFR1, NPIPB5, NPM1, NPM3, NPPB, NPTN,
NQO1, NQO2, NR1D2, NR1H4, NR2C1, NR2E3, NR2F2, NR2F6, NR4A2, NR5A2, NRBF2, NREP, NRF1, NRG1, NRIP1, NRL, NRXN2, NSA2, NSDHL, NSFL1C, NSMAF, NSMCE4A, NSUN3, NSUN5, NSUN5P1,
NSUN5P2, NTAQ1, NTHL1, NTRK1, NTRK3, NTS, NUBPL, NUCB1, NUCB2, NUCKS1, NUCLEOLIN, NUDC, NUDT15, NUDT21, NUDT3, NUDT6, NUFIP1, NUMB, NUP107, NUP153, NUP155, NUP160, NUP188, NUP205, NUP210,
NUP37, NUP50, NUP54, NUP58, NUP62, NUP62CL, NUP85, NUP88, NUP93, NUP98, NUS1, NUS1P3, NUTF2, NVL, NXF1, NXPE4, NXT1, OARD1, OAS1, OAS3, OAZ3, OBI1, ODC1, ODF2, ODR4,
OGFOD1, OGFOD2, OGFOD3, OIP5, OLFM1, OLFML2B, OLFML3, OMD, OPA1, OPLAH, OPRD1, OR12D3, OR1A2, OR2F2, OR2W1, OR3A1, OR51E2, OR7E14P, OR7E19P, OR7E87P, ORC2, ORC3, ORC4, ORC5, ORMDL2,
OSBP, OSBPL10, OSBPL3, OSBPL8, OSER1, OTC, OTUD4, OVCA2, OXCT1, OXSR1, P2RX1, P2RY1, P2RY14, P4HA1, P4HB, PA2G4, PA2G4P4, PACSIN3, PAFAH2, PAGR1, PAICS, PAK1IP1, PAK2, PAK5, PALM2AKAP2,
PALS2, PAM, PAM16, PANK3, PANX1, PAPOLA, PAPSS1, PAQR3, PARD3, PARG, PARK7, PARL, PARN, PARP1, PARP2, PART1, PARVA, PASK, PATZ1, PAX2, PAX5, PAX6, PAXBP1, PAXIP1, PBK,
PBX1, PCBP3, PCDHA2, PCDHA5, PCDHB3, PCDHGA10, PCDHGA3, PCDHGA8, PCDHGB6, PCDHGC3, PCGF1, PCGF2, PCIF1, PCK2, PCLO, PCNX2, PCYT2, PDAP1, PDCD1, PDCD10, PDCD11, PDCD5, PDCD6, PDCL3P4, PDE11A,
PDE1C, PDE2A, PDE4DIP, PDE6D, PDGFA, PDGFRA, PDHA1, PDHB, PDHX, PDIA3, PDIA4, PDIA5, PDIA6, PDLIM1, PDLIM2, PDLIM3, PDLIM5, PDSS1, PDZD8, PEA15, PEBP1, PECAM1, PEDS1-UBE2V1, PEF1, PELI1,
PELO, PEMT, PER2, PER3, PERP, PES1, PEX11B, PEX13, PEX26, PEX3, PFAS, PFDN2, PFDN6, PFKFB3, PFN1, PGAM1, PGD, PGGT1B, PGK1, PGRMC1, PGS1, PHACTR1, PHACTR2, PHB1, PHC3,
PHF14, PHF20, PHF21A, PHF24, PHGDH, PHLDA1, PHLDA2, PHLPP2, PHTF1, PHTF2, PI15, PI4K2A, PIAS1, PIBF1, PIERCE1, PIGA, PIGF, PIGL, PIH1D1, PIK3CB, PIK3CG, PIK3R4, PIKFYVE, PILRA, PILRB,
PIM1, PIM2, PIMREG, PIP4K2A, PIP5K1A, PIP5K1C, PITPNB, PITRM1, PJA1, PKD1P1, PKM, PKP1, PKP4, PLA2G10, PLA2G3, PLA2G7, PLA2R1, PLAAT2, PLAU, PLCH1, PLCL1, PLEK, PLEKHA1, PLEKHA5, PLEKHA8P1,
PLEKHB2, PLEKHF1, PLEKHJ1, PLEKHO2, PLIN2, PLIN3, PLK1, PLK3, PLK4, PLOD1, PLP2, PLPP1, PLPP2, PLSCR1, PLSCR2, PLTP, PLVAP, PLXNA1, PLXNB1, PLXNC1, PMAIP1, PMEPA1, PMFBP1, PMM2, PMP22,
PMPCA, PMS1, PMS2CL, PMS2P1, PMS2P2, PMS2P3, PMS2P5, PMS2P6, PNKP, PNMA8A, PNN, PNO1, PNP, PNPLA2, PNPLA3, POGK, POGLUT1, POGLUT2, POLA1, POLD2, POLE, POLG2, POLQ, POLR1B, POLR1C,
POLR1E, POLR1G, POLR2B, POLR2C, POLR2D, POLR2E, POLR2F, POLR2G, POLR2H, POLR2K, POLR3B, POLR3D, POLR3E, POLR3G, POLR3K, POLRMT, POM121, POM121C, POMGNT1, POMP, POMT1, POP1, POP5, POP7, POPDC3,
POR, POTEKP, POU6F2, PPA1, PPAN, PPAT, PPFIA1, PPFIBP2, PPIA, PPIB, PPID, PPIE, PPIF, PPIG, PPIH, PPM1A, PPM1B, PPM1E, PPM1G, PPME1, PPP1CB, PPP1R10, PPP1R13B, PPP1R14B, PPP1R16B,
PPP1R26, PPP1R9A, PPP2CA, PPP2CB, PPP2R2A, PPP2R2B, PPP2R5A, PPP3CA, PPP3CB, PPP3R1, PPP4C, PPP4R1, PPP4R2, PPP4R3B, PPP5C, PPRC1, PRAME, PRAMEF12, PRC1, PRDM2, PRDM4, PRDM5, PRDX1, PRDX4, PRDX6,
PREB, PREP, PRF1, PRKAR1A, PRKCA, PRKCB, PRKCD, PRKCI, PRKCQ, PRKD1, PRKD3, PRKDC, PRKRA, PRLH, PRMT1, PRMT2IP, PRMT3, PRMT5, PRNP, PRO2964, PROM1, PROSER1, PROX1, PRP4K, PRPF18,
PRPF19, PRPF3, PRPF31, PRPF38B, PRPF4, PRPF40A, PRPS1, PRPS2, PRR13, PRR16, PRR3, PRRC1, PRRC2A, PRRC2C, PRSS21, PRSS50, PRUNE1, PRUNE2, PSAT1, PSD, PSEN1, PSENEN, PSG6, PSG9, PSIP1,
PSMA1, PSMA2, PSMA3, PSMA4, PSMA5, PSMA6, PSMA7, PSMB1, PSMB10, PSMB2, PSMB3, PSMB4, PSMB6, PSMB7, PSMB8, PSMC3IP, PSMC4, PSMC5, PSMC6, PSMD1, PSMD10, PSMD11, PSMD12, PSMD13, PSMD14,
PSMD2, PSMD3, PSMD4, PSMD6, PSMD7, PSMD8, PSME2, PSME3, PSME4, PSMG1, PSPH, PSRC1, PTAFR, PTBP1, PTBP2, PTBP3, PTCD2, PTCD3, PTGDR2, PTGER3, PTGES2, PTGES3, PTGFR, PTHLH, PTK2B,
PTMA, PTP4A1, PTP4A2, PTP4A3, PTPA, PTPN1, PTPN11, PTPN12, PTPN21, PTPN4, PTPN7, PTPRB, PTPRG, PTPRR, PTS, PTTG1, PTTG1IP, PTTG3P, PUDP, PUF60, PUM3, PUS1, PUS7, PUS7L, PVR,
PWP1, PWP2, PXN, PYCARD, PYCR1, PYGL, PYGM, QKI, QRSL1, QTGAL, QTRT1, QTRT2, R25692, R3HDM1, RAB11A, RAB11FIP1, RAB11FIP5, RAB14, RAB1A, RAB27A, RAB28, RAB29, RAB31, RAB3GAP1, RAB4B,
RAB5A, RAB5C, RAB5IF, RAB6A, RAB6C, RAB8B, RABEP1, RABEPK, RABGGTB, RAC1, RAC2, RAC3, RAD1, RAD23A, RAD51C, RAD52, RAD54L, RAE1, RAI14, RALB, RAN, RANBP1, RANBP2, RANBP9, RANGAP1,
RANGRF, RAP1A, RAP1B, RAP2B, RAP2C, RAPGEF1, RAPGEF5, RARB, RARRES1, RARS1, RASA3, RASGRF1, RASGRP2, RASL12, RASSF1, RASSF2, RBBP7, RBBP8, RBM10, RBM12, RBM12B-AS1, RBM14, RBM19, RBM25, RBM26,
RBM28, RBM3, RBM4, RBM42, RBM47, RBM6, RBMS2, RBMX, RBP1, RBX1, RCAN1, RCC1, RCC1L, RCE1, RCHY1, RCN2, RCOR1, RDH11, RECK, RECQL, RECQL4, REEP4, REEP5, RERE, RET,
RETREG1, RETSAT, REXO2, REXO4, RFC3, RFWD3, RFX5, RGS1, RGS14, RGS3, RGS7, RHEB, RHOB, RHOBTB3, RHOC, RHOF, RHOG, RHOH, RHOQ, RHOT2, RIDA, RIF1, RIN3, RIOK2, RIOK3,
RIOX1, RIOX2, RIPK2, RLF, RLIG1, RMC1, RMND5A, RNASEH1, RNASEH2B, RNASET2, RND3, RNF111, RNF114, RNF126, RNF17, RNF24, RNF34, RNF40, RNF44, RNF8, RNGTT, RNMT, RNPEP, RNPS1, ROCK1,
ROPN1B, RORB, RPA3, RPA4, RPAIN, RPAP3, RPE, RPF1, RPIA, RPL10, RPL15, RPL17, RPL23A, RPL24, RPL26L1, RPL31, RPL35, RPL35A, RPL36AL, RPL39L, RPL7, RPN1, RPP14, RPP30, RPP38,
RPP40, RPRM, RPS10, RPS26, RPS6KA1, RPS6KA3, RPS6KA5, RRAGA, RRAS, RRAS2, RRBP1, RRM1, RRM2, RRN3, RRN3P1, RRP12, RRP1B, RRP7A, RRP9, RRS1, RSAD1, RSBN1, RSL1D1, RSL24D1, RSRC1,
RSU1, RTCA, RTF1, RTL10, RTN2, RTRAF, RUFY2, RUFY3, RUNX1, RUNX1T1, RUVBL1, RUVBL2, RWDD1, RWDD2B, RXRB, RXYLT1, RYBP, S100A11, S100P, S1PR5, SAC3D1, SACM1L, SACS, SAE1, SAFB,
SAFB2, SALL2, SAMD4A, SAMSN1, SAP18, SAP30, SAP30L, SAPCD1, SAR1A, SAR1B, SARS1, SART1, SART3, SAV1, SC5D, SCAF8, SCAMP1, SCAMP3, SCARB1, SCD, SCEL, SCG2, SCG3, SCLY, SCN7A,
SCRIB, SCYL3, SDAD1, SDC1, SDC2, SDF2L1, SDF4, SDHB, SEC13, SEC23A, SEC23B, SEC23IP, SEC61B, SEC61G, SECISBP2, SEH1L, SEL1L, SEL1L3, SELENOF, SELENOT, SEMA3B, SEMA3C, SEMA5A, SENP3, SENP5,
SENP6, SEPHS1, SEPHS2, SEPTIN11, SEPTIN6, SEPTIN7, SEPTIN9, SERBP1, SERINC4, SERINC5, SERP1, SERPINB1, SERPINB13, SERPINB6, SERPINB9, SERPINE1, SERPINE2, SERPINH1, SET, SETBP1, SETD3, SETD4, SETD5, SETP4, SETX,
SEZ6L, SEZ6L2, SF1, SF3A3, SF3B2, SF3B3, SF3B4, SF3B5, SFN, SFPQ, SFTPC, SFXN1, SGCB, SGK1, SGPL1, SGPP1, SGSH, SGTA, SH2B3, SH2D1A, SH2D2A, SH3GL3, SHANK1, SHC1, SHLD2,
SHMT1, SHMT2, SHQ1, SHROOM2, SIGLEC15, SIGLEC5, SIGLEC6, SIGMAR1, SIK1, SIKE1, SIN3B, SINHCAF, SIPA1L1, SIRPG, SIRT5, SIVA1, SIX2, SKI, SKIC8, SKP1, SKP2, SLC11A1, SLC12A2, SLC12A9, SLC15A2,
SLC16A1, SLC16A3, SLC16A7, SLC17A1, SLC17A7, SLC19A1, SLC19A2, SLC1A5, SLC20A1, SLC20A2, SLC25A13, SLC25A14, SLC25A15, SLC25A22, SLC25A32, SLC25A36, SLC25A4, SLC25A44, SLC25A5, SLC26A2, SLC26A3, SLC26A6, SLC27A5, SLC29A2, SLC2A14,
SLC30A5, SLC31A1, SLC34A1, SLC35A3, SLC35A5, SLC35B1, SLC35E3, SLC35F2, SLC35G2, SLC35H1, SLC38A1, SLC38A2, SLC39A1, SLC39A14, SLC39A4, SLC39A6, SLC39A9, SLC43A3, SLC47A1, SLC48A1, SLC4A1AP, SLC4A4, SLC4A7, SLC50A1, SLC52A2,
SLC5A1, SLC5A3, SLC5A6, SLC66A3, SLC67A2, SLC6A15, SLC6A6, SLC75A1, SLC7A1, SLC7A11, SLC7A5, SLC7A6, SLC8A1, SLC9D1, SLCO4A1, SLCO4C1, SLIRP, SLX1A, SMAD3, SMAD5, SMAGP, SMARCA1, SMARCA2, SMARCA4, SMARCB1,
SMARCC1, SMARCD2, SMC1A, SMC3, SMC4, SMCHD1, SMCO4, SMN2, SMNDC1, SMS, SMTN, SMU1, SMURF1, SMURF2, SMYD2, SMYD3, SMYD5, SNAPC1, SNAPC2, SNAPC3, SNAPC5, SND1-IT1, SNHG14, SNHG17, SNORA21,
SNRNP200, SNRNP40, SNRNP70, SNRPA, SNRPA1, SNRPB, SNRPB2, SNRPC, SNRPD1, SNRPD2, SNRPD3, SNRPE, SNRPF, SNRPG, SNU13, SNX10, SNX11, SNX13, SNX16, SNX17, SNX5, SOAT1, SOCS1, SOCS2, SOCS3,
SOCS7, SOD1, SOD2, SOHLH2, SON, SORBS1, SORT1, SOSTDC1, SOX11, SOX13, SOX5, SP110, SPAG11B, SPAG5, SPAG7, SPAG9, SPATA2, SPATS2L, SPC25, SPCS1, SPCS3, SPDL1, SPEN, SPG21, SPHK2,
SPI1, SPIB, SPIDR, SPN, SPNS1, SPOCK2, SPON2, SPOUT1, SPRED2, SPRY2, SPRY4, SPTAN1, SPTBN1, SPTBN2, SPTLC1, SPTSSA, SQSTM1, SRBD1, SRC, SRD5A2, SRF, SRGAP3, SRGN, SRM, SRP19,
SRP54, SRP72, SRPK1, SRPRA, SRPRB, SRRD, SRRM1, SRRT, SRSF1, SRSF10, SRSF11, SRSF2, SRSF3, SRSF5, SRSF6, SRSF7, SRSF8, SRSF9, SSB, SSBP1, SSBP2, SSR1, SSR2, SSRP1, SSTR5,
ST6GAL1, ST6GALNAC5, ST7, STAB1, STAC, STAP2, STAR, STARD7, STARD8, STAT3, STAT5A, STAU2, STC1, STC2, STEAP4, STEEP1, STIL, STIP1, STK26, STK38, STK38L, STMN1, STOM, STOML2, STRA13,
STRAP, STRN, STT3A, STUB1, STX16, STX2, STX4, STX6, STXBP6, SUB1, SUCLA2, SUCLG1, SULT1C2, SULT2A1, SUMO1, SUN2, SUPT16H, SUPV3L1, SUSD6, SUV39H2, SWAP70, SYCE1L, SYK, SYNCRIP, SYNGR1,
SYNGR3, SYNJ2, SYS1-DBNDD2, SYT11, SYT17, SZRD1, TAAR2, TACC1, TACC3, TAF13, TAF15, TAF1A, TAF1C, TAF1D, TAF4B, TAF5, TAF6L, TAF9, TAF9B, TAGLN2, TAOK3, TAP2, TARDBP, TARP, TARS1,
TARS2, TAS2R1, TAS2R13, TAS2R7, TASOR2, TAX1BP1, TBC1D2B, TBC1D31, TBC1D4, TBC1D9B, TBCB, TBCE, TBL1X, TBL1Y, TBL3, TBP, TBPL1, TBX1, TBX2, TBXA2R, TBXT, TCERG1, TCF12, TCF20, TCF3,
TCF7, TCF7L1, TCOF1, TCP1, TCP11L1, TCTN3, TDG, TDO2, TDP1, TDP2, TEAD4, TELO2, TENT4A, TERF1, TES, TESPA1, TEX10, TEX30, TEX41, TFAM, TFAP2A, TFB1M, TFB2M, TFCP2, TFE3,
TFF2, TFPI, TFPT, TGDS, TGFA, TGFB1, TGFB1I1, TGFBR1, TGFBR3, TGIF1, TGIF2, TGM4, TGOLN2, TGS1, THADA, THAP11, THAP12, THAP4, THAP9-AS1, THBS1, THOC2, THOC5, THOP1, THSD7A, THUMPD1,
TIAM2, TIGAR, TIMCC, TIMM10, TIMM10B, TIMM13, TIMM17A, TIMM17B, TIMM23, TIMM44, TIMM50, TIMM8A, TIMM8B, TIMP1, TIPARP, TIPIN, TIPRL, TLE2, TLE3, TLK1, TLK2, TM4SF1, TM6SF1, TMA16, TMBIM6,
TMC7, TMCC1, TMCO6, TMED10, TMED2, TMED5, TMED7, TMED9, TMEFF1, TMEM109, TMEM123, TMEM126B, TMEM135, TMEM147, TMEM156, TMEM158, TMEM160, TMEM161A, TMEM177, TMEM185B, TMEM186, TMEM208, TMEM209, TMEM214, TMEM223,
TMEM231, TMEM243, TMEM259, TMEM268, TMEM33, TMEM40, TMEM41B, TMEM51, TMEM74B, TMEM97, TMPO, TMPRSS11E, TMSB10, TMSB4XP8, TMX1, TMX2, TMX4, TNFAIP3, TNFAIP8, TNFRSF10B, TNFRSF10D, TNFRSF12A, TNFRSF1A, TNFRSF21, TNFRSF25,
TNFRSF8, TNFSF9, TNIK, TNIP1, TNIP2, TNIP3, TNPO1, TNPO2, TNPO3, TNS2, TOB1, TOE1, TOMM22, TOMM34, TOMM40, TOMM6, TOMM70, TOP1, TOP2A, TOP2B, TOPBP1, TOR1A, TOR1B, TOR3A, TOR4A,
TP53BP1, TPCN1, TPD52L1, TPD52L2, TPI1, TPM4, TPMT, TPP2, TPR, TPRKB, TPSAB1, TPST1, TPST2, TPX2, TRA2B, TRAF2, TRAF3, TRAF4, TRAF5, TRAIP, TRAK1, TRAK2, TRAM1, TRAM2, TRAP1,
TRAPPC10, TRAPPC13, TRAPPC4, TRAT1, TRBC1, TRD, TRDMT1, TRDV3, TRHR, TRIAP1, TRIB1, TRIB3, TRIL, TRIM14, TRIM2, TRIM27, TRIM31, TRIM38, TRIM44, TRIM6-TRIM34, TRIO, TRIP10, TRIP13, TRIT1, TRMT1,
TRMT11, TRMT61B, TRMU, TRO, TROAP, TRPA1, TRPM3, TRPV2, TSC22D2, TSEN2, TSFM, TSLIG3A, TSN, TSNAX, TSPAN3, TSPAN4, TSPYL1, TSPYL2, TSPYL4, TSR1, TSTD2, TTC12, TTC27, TTC4, TTC9,
TTI1, TTI2, TTK, TTTY15, TUBA1B, TUBA1C, TUBA3C, TUBB, TUBB2B, TUBB3, TUBB4B, TUBG1, TUBGCP4, TUFM, TULP2, TULP3, TUSC2, TUSC3, TVP23B, TWF2, TWNK, TXLNA, TXN, TXNDC5, TXNDC9,
TXNL4A, TXNRD1, TYMS, TYR, TYROBP, TYW1, TYW2, U2AF1, U2AF2, U2SURP, U82303, U88968, UAP1, UBA2, UBA5, UBA6, UBBP2, UBC, UBD, UBE2B, UBE2D1, UBE2D2, UBE2E1, UBE2G1, UBE2G2,
UBE2I, UBE2K, UBE2L3, UBE2N, UBE2NL, UBE2S, UBE2V2, UBE3A, UBE3B, UBE3C, UBIAD1, UBL5, UBOX5, UBP1, UBR4, UBXN4, UBXN7, UCHL3, UCHL5, UCK2, UFD1, UGDH, UGGT2, UGP2, UGT1A1,
UGT1A3, UGT1A7, ULK2, UMPS, UNC50, UNG, UPF1, UPF3B, UPK2, UQCRFS1, UQCRH, UQCRQ, URB1, URB2, URI1, USE1, USH1C, USO1, USP1, USP10, USP14, USP16, USP22, USP25, USP3,
USP33, USP39, USP4, USP46, USP49, USP7, USPL1, UTP11, UTP14A, UTP14C, UTP18, UTP20, UTP25, UTP3, UTP6, VAMP1, VAMP4, VAMP8, VAPA, VAPB, VARS1, VASP, VAV1, VAV2, VBP1,
VCL, VCP, VDAC1, VDAC2, VDR, VEGFA, VIM, VIPR2, VKORC1, VOPP1, VPREB3, VPS13A, VPS35, VPS37B, VPS4A, VWA8, W26593, W85912, W87688, WAPL, WARS1, WASF1, WASF3, WASHC4, WASL,
WBP11, WBP2, WDCP, WDR1, WDR12, WDR18, WDR19, WDR26, WDR3, WDR4, WDR41, WDR43, WDR44, WDR45, WDR45B, WDR46, WDR48, WDR55, WDR59, WDR62, WDR73, WDR74, WDR77, WEE1, WFDC1,
WHAMMP2, WIZ, WNT2B, WNT3, WRAP53, WRNIP1, WSB1, WT1, WTAP, X81637, X86400, XBP1, XCR1, XIAP, XPA, XPNPEP1, XPO1, XPO4, XPO6, XPOT, XRCC5, XRCC6, YAF2, YARS1, YARS2,
YBX3, YES1, YIF1A, YIPF2, YIPF4, YJU2, YKT6, YME1L1, YRDC, YTHDC2, YTHDF2, YWHAB, YWHAZ, YY1, Z39557, ZBED4, ZBTB11, ZBTB17, ZBTB24, ZBTB5, ZC3H13, ZC3H15, ZC3H7B, ZCCHC10, ZCCHC4,
ZDHHC13, ZEB1, ZFAND5, ZFP36, ZFP37, ZFP69B, ZFR, ZFYVE16, ZG16, ZKSCAN5, ZKSCAN7, ZMAT3, ZMPSTE24, ZMYM1, ZMYM2, ZMYND8, ZNF135, ZNF140, ZNF143, ZNF146, ZNF175, ZNF184, ZNF195, ZNF202, ZNF215,
ZNF217, ZNF239, ZNF24, ZNF263, ZNF264, ZNF267, ZNF274, ZNF280B, ZNF324, ZNF324B, ZNF335, ZNF343, ZNF410, ZNF432, ZNF440, ZNF451, ZNF460, ZNF473, ZNF536, ZNF562, ZNF576, ZNF589, ZNF593, ZNF629, ZNF654,
ZNF695, ZNF701, ZNF706, ZNF713, ZNF768, ZNF770, ZNF778, ZNF783, ZNF8, ZNG1F, ZNHIT3, ZNHIT6, ZNRD2, ZPR1, ZPR1P1, ZSCAN16, ZSCAN9, ZW10, ZWILCH, ZYX

Set: imatinib homo sapiens gpl96 gds3045 chdir
Study: GDS3045
